Organism: Homo sapiens
Source: Harmonizome dataset LINCS L1000 CMAP Chemical Perturbation Consensus Signatures
Set type: small molecule perturbation
Association: gene-small molecule associations by differential expression of gene following small molecule perturbation
Measurement: gene expression by L1000 assay

Increased expression (434):
NR3C1, EFR3B, CNNM1, KDM3A, FLCN, TSBP1, PCDHA9, TGFB3, MAMLD1, UBFD1, NFATC4, SOX2, SLC66A3, SIRT3, RNF17, DPF3, CHRNB3, ZCWPW1, PLEK2, TIMM22, ABCA4, SYT2, TRMT9B, ANKRD28, SLC4A8,
OR2B2, ULBP1, BEAN1, RFPL3, MSH4, KCNJ6, ETV1, L2HGDH, RDH8, MAGEC1, FAM66D, TMLHE, STXBP6, TUFM, SPTAN1, PRND, SH2D3C, GSTZ1, TAS2R10, EOLA2-DT, INTS7, TAS2R4, SEC14L1P1, CETN1, POLR1F,
C2CD5, MAS1, TMPRSS15, GRM6, MLANA, ERCC4, OR10H3, CD70, ANKRD34C, ZNF682, BRWD1, CCR4, SERPINB13, GRPR, SPATA2, DGKI, PAX8, KIF18A, ONECUT1, STUB1, FNBP1L, SH2B2, MRPS2, ZNF133, PAK3,
OR2S2, SHCBP1, FLT4, CALCR, SLC25A38, LRRC37A3, CTAGE1, TG, PLAG1, ZNF550, OCA2, CARM1, ZNF512B, NIPSNAP3B, ADGRE3, NRTN, PSORS1C1, NPRL2, TAS2R16, INPP5J, HSD17B8, ZC3H14, RNF2, MTHFD1, GABRA6,
CCR3, RFPL2, MTERF4, UTS2, MYOZ3, TMEM156, TRIM48, CRYBG3, EPOR, MED23, INKA2, SLC35E1, EFR3A, FGF23, OR1D2, S100A3, KIAA0408, RPL7, ZFP2, CEP83, PPP1R12B, MEPCE, CCNB1, ADRB2, ATXN8OS,
AFDN-DT, MORC1, RRH, NANOG, FBXL18, EIF2B2, NHLH2, ULK4, MIR9-1HG, WDHD1, SLC6A1, HTR1D, CD320, RPL23AP32, POLR3D, ABCA12, SUMO1, PEX19, BTG2-DT, CASQ1, DDX4, RNF31, DCAF10, CPA3, HARS1,
GPR31, C22orf46P, CER1, WWP1, FAM184A, PALS1, ACAA1, RASA4, DSN1, SKA1, ARHGEF15, OPRK1, GADD45B, TSHR, MLF2, TLR7, NTAN1, ZNF223, OR2J2, TCHH, GAB1, ADAM5, RAD17, ANKRD7, GINS3,
FOXRED2, KCNMB2, LRRC8E, P2RY14, CBLN1, THBD, NGLY1, OR7E24, VEZT, CYP2R1, IL24, OR52A1, NOS2, IFNA7, IMPDH1, SPACA1, NDUFA5, OR2B6, COQ8A, FAM135A, ZC2HC1A, NEU1, CXCR1, INPP4B, POLR2J4,
NOX3, CDH18, LIMD1, ADGRL3, ZNF654, PRSS1, RAB22A, PHLDA3, CMAS, AARSD1, ANO2, GTF2H2B, RUNDC3B, CLPS, MARCKS, GRK4, APOLD1, DNAJC28, FAM76A, RUSC1, CRK, RRAS2, AQP9, HEG1, DCLK2,
ZNF507, NF2, RECQL, TARBP2, GPX5, TNFRSF17, MKNK2, RPA4, PHACTR4, NEUROD1, ING4, DRICH1, IFNA5, TYR, UBQLN3, NKX6-1, ZFYVE21, LHX6, CASK, GPHN, TRIM23, DCC, TLR2, DNAJB6, AP1AR,
DNAJC12, GINS4, FAM13C, ZNF711, SYCP2, SCN3A, TAF4B, DSG2, ATG2B, RELN, SMIM14, IL21R, IFNA14, INTS13, PEX11B, ENTREP3, POLR1HASP, ACKR5, MAP7D3, BCAN, TNN, PORCN, GRIA4, PALB2, PWAR5,
BCL2, AFTPH, CCL16, DSCAM, EDEM1, SPTA1, ZP2, ALDH6A1, GCNT2, CDH5, TAS2R7, ZNF493, RAB32, WDR91, ADAM20, CLOCK, CDIPT, NPVF, DAZL, PPARD, FOXE1, GID4, EVI5, KNTC1, TMA7,
FMR1, TUBGCP4, MCF2, RNF185, CREB5, DNM3, CELSR2, MAP3K9, TCL1B, SLCO1B3, BAIAP2L2, MYL7, CNMD, RHO, KRT38, FAM50A, RAVER2, LRCH1, FCGR1A, NOVA1, CAMK2B, PLVAP, ZNF324, ZNF749, ZBED2,
PCNX4, RPAP2, LALBA, CSF2, ADCYAP1, PRIM2, SERPINB7, ZNF75D, MC4R, RAD51AP1, SUCLA2, TAOK3, NECAP1, HSPA4L, SOX3, DNASE2, UTP20, OGG1, MINDY2, GPR87, PMS2P4, PATJ, RLN2, PLEKHM1, SIRT4,
CSTF1, OR12D2, HLA-DQA1, ACADM, LINC00652, MAF, RFC1, LAMB3, KIF3C, SRRD, DENR, TSHZ2, PCLO, PHB1, EDNRB, RBM47, DCT, CEP170B, TERT, ALKBH4, CDH12, KPNA4, MRPL36, HOOK1, MYEF2,
LYZL6, ZMYM5, UAP1L1, C3orf36, DCAF17, TMCC1, ZNF79, EYA3, MAGEB1, LRAT, TNFRSF9, PNLIP, GABRA3, LOXL2, UPF3A, TENM1, UQCRC1, CCT7, L3MBTL1, HERC3, PACC1, PBK, RLN1, DRG1, SCAND2P,
PMAIP1, GABRG3, TEX41, BANK1, TAS2R3, C8orf44, ACTMAP, CA8, SSTR4, CHST4, AKAP3, ADCY8, CPA4, REPS1, IRF4, AKAP7, TESK2, EGLN3, DMTF1, PPBPP2, WIPI1, PPP1R3A, RETSAT, PDE10A, DESI1,
PCDHA2, THOP1, DCTN4, NSUN7, DRC11, MAN1A1, IL3, SERPINI2, TAS2R13

Decreased expression (309):
APBB2, SPEF1, E2F2, USP3, DYNLT3, PGAM1, TBP, PCDHA10, MSL2, TAF5L, SLA, TOE1, MACROH2A2, P4HTM, MYO1F, IL16, MRPL49, ADSS2, PPARG, SPA17, RAB8A, ZMYM4, KIF1A, CLCN6, GZMM,
C2CD2, CDC20, COX8A, JAM3, FAF2, RIBC2, TOMM20, PHF11, PSTPIP1, NACAD, NDUFS1, KCNE1, NKAPD1, MVB12B, RBM34, NPAS1, MACROH2A1, AGPAT4, ROR2, LYRM9, ZFR2, TUBA1A, TMEM185B, LAPTM4B, DNALI1,
DHX58, PIN4, PCDHB3, RASGRP2, NAA40, C1orf174, HSD17B11, SFPQ, KCNH4, PHACTR2, DNAH9, SPEN, MX2, PLCB1, SIRAL2, NFASC, SEMA4D, DPAGT1, ARSD, OPRL1, FOXB1, RPLP1, XRCC5, ATP5MG, ATF7,
GRB2, MX1, TEKT2, BACE1, PLIN4, TSPYL5, LIMD2, ARCN1, RUVBL1, NECAB2, LRRC8B, BIN2, HEPH, YME1L1, SNCA, ARHGAP21, BNIP2, UBXN1, RPL30, CRHR1, MGP, ECEL1, NUP85, DYNLT1, VEZF1,
MTARC2, POLR2I, C1orf159, UTP11, MTPAP, CBFB, CPNE6, ASPA, IFITM2, INTS14, GTPBP4, APBB1, IL10RA, TRIM31, DLEC1, RPL36AL, TTC13, DNAJC4, PANX1, RGR, PLAAT3, CUL5, LAG3, TNFRSF21, PCBP3,
CD33, ACOT11, TGFBR3, ZNF544, STEAP1B, PIBF1, TNPO1, MTSS1, PYY, ARHGAP6, BEND5, UBA7, SLC27A2, MUTYH, CDC42, RPL17, ARHGAP35, CCNJ, TULP4, PDCD2, CTSH, ADCY3, CELP, DBH, TRAF5,
LGALS9, FOXC2, KIRREL1, KLHL11, IPPK, STARD7, ANGPT1, NXT1, H2AC18, CALML4, TBC1D1, ORC2, RPL28, TIAL1, CDKAL1, H2AC13, CHRD, ARHGAP24, SLC37A1, FABP6, ANO10, LYPLA2, TSR2, IGF2-AS, GPSM2,
RASSF2, GNAZ, TSPAN14, SSTR3, BCL7B, ZNF146, NTSR1, UBE4B, IGFBP2, TLX2, ZNF432, ROBO3, COQ10B, PLEKHA4, EIF3H, U2AF1, EIF3K, ZAP70, CFTR, AKAP13, TXNDC9, SLC12A7, AAR2, DPF2, TNFSF14,
ETV2, DDC, SZRD1, SFRP5, PTP4A2, ICE2, ABR, DNAL4, PRRG1, COTL1, TPPP3, CFAP20, NQO1, CORO7, SNAP29, PPP2R1B, CACNA1E, VGLL3, CLK3, C1GALT1C1, KIN, MRPL41, GLB1L2, TRAPPC4, ETV6,
CNGA1, PRRG2, STK38, BST2, CBX2, UPF2, EFEMP2, ETV3, APOBR, ZNF76, CD9, CD300C, GALNS, SHANK1, GRAP2, ARL3, RIN3, SRPRA, NOL9, ARPC5L, ABCC1, LRRFIP2, FLI1, CD101, LARP4B,
YRDC, RPS27, KCNK5, GMEB2, EML2, SPIDR, EMC8, TCF12, TRIM5, MST1, TP53I11, LRRC8D, B9D2, HERC6, PAMR1, ADM2, H1-3, RXRA, SSB, ACSM3, TRPA1, IL17B, ZNF639, STK10, H2AC14,
MT1E, IKZF1, SLC35E2B, ZNF35, LDB1, CLXN, DDX6, PPM1F, MMP19, RXRB, MAP3K20, LUZP1, WAC, IFI6, NNAT, PLCL1, CST2, RPS26, ADGRL1, SEPHS1, MAP2K5, GNRH2, SLC26A6, COPS2, ABL1,
UQCRH, CPED1, C1orf216, RNF121, YJU2B, PTGER2, PLAAT4, SPAG6, FGFBP1

Gene list: BRD-A89038047
